# NFKB1 INACTIVATION HUMAN GSE20667 CREEDSID GENE 2576 DOWN

Organism: Homo sapiens
Source: ChEA3 benchmark signatures
Content: genes that go down after a single transcription factor is knocked out, knocked down or overexpressed (GEO study)

Genes (370):
ABHD3, ABRACL, ACADM, ACOT7, ACTB, ACTR3, ADA, ADI1, ADRM1, ALDOA, ALOX5AP, ALYREF, ANAPC11, ANP32B, ANP32E, ANXA1, AP2S1, APEX1, ARHGDIB, ARL6IP1, ARPC1B, ARPC3, ATP2A3, ATP5F1C, ATP5F1E,
ATP5MC3, ATP5ME, ATP5MF, ATP5MK, ATP5PD, ATP5PF, ATRAID, BCAP31, BCAS2, BCAT1, BEX3, BOLA3, BZW1, C1QBP, CACYBP, CALM2, CCDC167, CCNA2, CCNB1, CCND3, CCT3, CCT5, CCT6A, CCT7, CD164,
CD247, CD38, CD3D, CD3G, CD79A, CD82, CDK1, CDK2AP1, CEBPB, CENPW, CETN3, CFHR1, CFL1, CHCHD2, CHI3L2, CIAO2B, CKLF, CKS1B, CLIC1, CMC1, CMC2, CNBP, COPS9, CORO1A, COX5B,
COX6A1, COX6C, COX7B, COX8A, COXFA4, CRYZ, CXXC5, DAD1, DARS1, DBI, DCAF6, DDX5, DENND2D, DHX15, DLEU1, DNAJA1, DNAJB11, DPM1, DTX1, DUSP6, EBPL, EGR1, EIF2S2, EIF4EBP1, EIF5,
EIF5A, ELOB, ELOC, ENO1, ERH, EVL, FABP5, FEN1, GABARAPL2, GADD45A, GAPDH, GGCT, GHITM, GIMAP2, GIMAP6, GIMAP7, GINS1, GMNN, GNAS, GNG5, GPX1, GPX4, GSTO1, GSTP1, GTF3C6,
H2AZ1, H3-3B, H4C3, HES1, HIGD1A, HINT1, HMGB1, HMGN1, HMGN2, HNRNPA1, HNRNPA2B1, HNRNPA3, HNRNPAB, HNRNPD, HNRNPH3, HNRNPK, HSBP1, HSD17B10, HSP90AA1, HSP90AB1, HSP90B1, HSPA13, HSPA5, HSPA8, HSPE1,
HSPH1, IARS1, IER2, IFI6, IGFBP2, ITGAE, ITM2C, JTB, KARS1, KCTD9, KPNA2, KRTCAP2, LDHA, LSM4, LSM5, LSM6, LSM7, LUZP6, MAD1L1, MAD2L1, MANF, MEA1, MICOS10, MIF, MLLT11,
MORF4, MRPL13, MRPL15, MRPL18, MRPL9, MSN, MTHFD2, MYBL2, NAA38, NDFIP2, NDUFA1, NDUFA12, NDUFA13, NDUFA3, NDUFAB1, NDUFB2, NDUFB3, NDUFB8, NDUFB9, NDUFC2, NDUFS5, NDUFS6, NDUFV2, NEDD8, NHP2,
NLGN4X, NME1, NOP10, NOP58, NORAD, NUDT9, NUTF2, OAZ1, ODC1, OST4, OSTC, OTUD6B, PARK7, PBK, PDIA3, PDIA6, PET100, PFDN2, PFN1, PGAM1, PGK1, PITPNB, PLXND1, POLR2E, POLR2G,
POLR2K, POMP, PPIA, PPIB, PPP1CA, PRDX1, PRDX4, PRDX6, PRMT1, PRNP, PSMA1, PSMA3, PSMA4, PSMA5, PSMA6, PSMA7, PSMB1, PSMB2, PSMB3, PSMB5, PSMB6, PSMB7, PSMC1, PSMC2, PSMC3,
PSMC5, PSMC6, PSMD1, PSMD11, PSMD14, PSMD4, PSMD8, PSME1, PSME2, PTGES3, PTMA, PTMAP5, PTPRCAP, PTTG1, RAC2, RAN, RAP1B, RBX1, RPA3, RPF2, RPL26L1, RPL7L1, RPN1, RPN2, RPS26,
RRAS2, RRM2, RSL24D1, RUMY4, S100A10, SASH3, SEC13, SEC31B, SEC61G, SEH1L, SELENOF, SEM1, SEPTIN9, SERF2, SET, SETP4, SF3B6, SH3BGRL3, SH3BP5, SKP1, SLC7A11, SLC7A5, SLIRP, SMPD3, SNRNP27,
SNRPB, SNRPC, SNRPD1, SNRPD2, SNRPD3, SNRPE, SNRPF, SNRPG, SOCS2, SOD1, SPCS1, SPCS2P4, SRP14, SRSF1, SRSF2, SRSF3, SRSF7, SRSF9, SSBP1, SSR4, SUB1, TALDO1, TBCB, TENT5C, TIMM10,
TIMP1, TMBIM6, TMED10, TMEM14B, TMEM205, TMEM258, TMSB4X, TOMM5, TOMM6, TPI1, TPRKB, TRA2B, TRAT1, TRBC1, TRIB3, TRMT112, TRMT5, TSTD1, TUBA1B, TUBA1C, TUBB3, TUBB4B, TXN, TXNDC12, TXNL4A,
TYMS, UBA52, UBB, UBE2C, UBE2N, UBE2NL, UBE2S, UBE2T, UBL5, UQCR10, UQCRH, UQCRQ, XPOT, YBX1, YWHAB, YWHAE, YWHAG, YWHAZ, ZNG1A, ZWINT
